Gemfibrozil_COLO 205
Homo sapiens, Harmonizome dataset Tahoe Therapeutics Tahoe 100M Perturbation Atlas

Gemfibrozil perturbation in COLO 205 cell line (Tahoe Therapeutics)

Set type: drug perturbation
Association: gene-drug perturbation associations by differential expression of gene following drug perturbation
Measurement: gene expression by RNA-seq

Increased expression (100):
LMO7, DNAJC15, ANXA2, RNF213, AREG, INTS6, AKAP13, SMAD3, TJP1, EXT1, CYP3A5, VCL, MACC1, MYO1E, PERP, RIGI, ZSWIM6, SP100, SYNE2, SPTBN1, MX2, ERN1, RAB7A, ERBIN, EPSTI1,
EZR, EPS8, PLSCR1, GCLC, EFNB2, ZNF292, VMP1, LRCH1, DSCAM, ITGA6, TNFRSF21, HCN1, FOS, TMC5, ELOF1, DUSP10, PPP1R15A, NCEH1, SQSTM1, RSAD2, SIK3, ANKRD10, KYNU, ITGA2, CTNNA1,
BCL2L1, ACTG1, LPP, ZBTB20, SLC38A2, CXCL8, MCTP1, GULP1, STAT1, TM4SF19, CATSPERB, DST, SEPTIN9, ARIH1, CTBP2, MX1, NABP1, ETV6, LAMB3, STS, EGR1, IFIH1, MCU, RABGAP1L, PARP14,
IGF1R, BAIAP2L1, MSI2, SIPA1L2, OAS1, CDHR2, MGAT5, HKDC1, MYO5B, ITGB1, DIAPH1, UBAP2, HSP90AB1, PARD3, FZR1, HIVEP2, CEMIP, IFIT2, SDC4, TRIO, ZHX2, ATXN1, EPB41L5, DPP4, PRAG1

Decreased expression (100):
- HSP90B1 (heat shock protein 90 beta family member 1)
- RPS6 (ribosomal protein S6)
- NDRG1 (N-myc downstream regulated 1)
- B2M (beta-2-microglobulin)
- TXNIP (thioredoxin interacting protein)
- GAPDH (glyceraldehyde-3-phosphate dehydrogenase)
- HLA-B (major histocompatibility complex, class I, B)
- PDIA3 (protein disulfide isomerase family A member 3)
- RPL35A (ribosomal protein L35a)
- PTBP3 (polypyrimidine tract binding protein 3)
- ZMYND8 (zinc finger MYND-type containing 8)
- DHRS3 (dehydrogenase/reductase 3)
- RNF43 (ring finger protein 43)
- RNF149 (ring finger protein 149)
- NRIP1 (nuclear receptor interacting protein 1)
- UBR2 (ubiquitin protein ligase E3 component n-recognin 2)
- RPLP1 (ribosomal protein lateral stalk subunit P1)
- AHI1 (Abelson helper integration site 1)
- RPL34 (ribosomal protein L34)
- LCN2 (lipocalin 2)
- ERO1A (endoplasmic reticulum oxidoreductase 1 alpha)
- TPT1 (tumor protein, translationally-controlled 1)
- SCD (stearoyl-CoA desaturase)
- LOC112694756 (uncharaterized LOC112694756)
- MBNL2 (muscleblind like splicing regulator 2)
- P4HA1 (prolyl 4-hydroxylase subunit alpha 1)
- SREBF2 (sterol regulatory element binding transcription factor 2)
- N4BP2L2 (NEDD4 binding protein 2 like 2)
- RPS19 (ribosomal protein S19)
- BTBD9 (BTB domain containing 9)
- RPL19 (ribosomal protein L19)
- HIF1A (hypoxia inducible factor 1 subunit alpha)
- RPL12 (ribosomal protein L12)
- EIF1 (eukaryotic translation initiation factor 1)
- GNAS (GNAS complex locus)
- IFNGR1 (interferon gamma receptor 1)
- SNTB1 (syntrophin beta 1)
- P4HB (prolyl 4-hydroxylase subunit beta)
- RUNX1 (RUNX family transcription factor 1)
- RPL23 (ribosomal protein L23)
- GOLGA4 (golgin A4)
- HLA-C (major histocompatibility complex, class I, C)
- RHOBTB3 (Rho related BTB domain containing 3)
- MINDY2 (MINDY lysine 48 deubiquitinase 2)
- USP3 (ubiquitin specific peptidase 3)
- IL20RA (interleukin 20 receptor subunit alpha)
- S100A9 (S100 calcium binding protein A9)
- VOPP1 (VOPP1 WW domain binding protein)
- GFPT1 (glutamine--fructose-6-phosphate transaminase 1)
- PTEN (phosphatase and tensin homolog)
- DSTN (destrin, actin depolymerizing factor)
- MATR3 (matrin 3)
- PATJ (PATJ crumbs cell polarity complex component)
- METTL15 (methyltransferase 15, mitochondrial 12S rRNA N4-cytidine)
- PKM (pyruvate kinase M1/2)
- RPL11 (ribosomal protein L11)
- TOP2A (DNA topoisomerase II alpha)
- UTY (ubiquitously transcribed tetratricopeptide repeat containing, Y-linked)
- RPL28 (ribosomal protein L28)
- PRRC2C (proline rich coiled-coil 2C)
- MON2 (MON2 regulator of endosome-to-Golgi trafficking)
- PGK1 (phosphoglycerate kinase 1)
- RPL37A (ribosomal protein L37a)
- MT2A (metallothionein 2A)
- SSR1 (signal sequence receptor subunit 1)
- DNM2 (dynamin 2)
- HIVEP3 (HIVEP zinc finger 3)
- DIAPH3 (diaphanous related formin 3)
- DENND4C (DENN domain containing 4C)
- HBS1L (HBS1 like translational GTPase)
- CANX (calnexin)
- ELF3 (E74 like ETS transcription factor 3)
- PTMA (prothymosin alpha)
- KPNB1 (karyopherin subunit beta 1)
- PARP4 (poly(ADP-ribose) polymerase family member 4)
- PRRC1 (proline rich coiled-coil 1)
- MCTP2 (multiple C2 and transmembrane domain containing 2)
- TNFRSF10D (TNF receptor superfamily member 10d)
- TMPRSS4 (transmembrane serine protease 4)
- RPS28 (ribosomal protein S28)
- ZDHHC20 (zDHHC palmitoyltransferase 20)
- RPS27 (ribosomal protein S27)
- RPL36A (ribosomal protein L36a)
- B4GALT5 (beta-1,4-galactosyltransferase 5)
- XPO1 (exportin 1)
- ERRFI1 (ERBB receptor feedback inhibitor 1)
- EPCAM (epithelial cell adhesion molecule)
- AOPEP (aminopeptidase O (putative))
- BRWD1 (bromodomain and WD repeat domain containing 1)
- SMC4 (structural maintenance of chromosomes 4)
- CPEB4 (cytoplasmic polyadenylation element binding protein 4)
- NCKAP5 (NCK associated protein 5)
- MKI67 (marker of proliferation Ki-67)
- POLR2A (RNA polymerase II subunit A)
- PDK3 (pyruvate dehydrogenase kinase 3)
- KLF3 (KLF transcription factor 3)
- ZNF638 (zinc finger protein 638)
- H1-0 (H1.0 linker histone)
- LRBA (LPS responsive beige-like anchor protein)
- RPL37 (ribosomal protein L37)
